Gene set: Daidzin_SW 900
Species: Homo sapiens
Database: Harmonizome dataset Tahoe Therapeutics Tahoe 100M Perturbation Atlas
Description: Daidzin perturbation in SW 900 cell line (Tahoe Therapeutics)
Set type: drug perturbation
Association: gene-drug perturbation associations by differential expression of gene following drug perturbation
Measurement: gene expression by RNA-seq

Increased expression (100):
NPM1 VEGFA NDRG1 TXNIP SFTPA2 AKAP9 FAM13A IFI27 GOLGA4 MYH9 EEF1A1 TPR ENO2 AKAP12 PRRC2C MKI67 BNIP3 P4HA1 TBC1D8 TMF1 SUCO NPAS2 PRELID2 HNRNPH1 PTMA
SPTBN1 MCTP2 STC2 B2M CD109 VEGFC HNRNPU DST EXT1 SEC23A ZNF292 HDGF OGA RPS27 LOC102724023 NAMPT PPP1R15A BASP1 EIF4B GALNT2 RPL11 TTC3 ARRDC3 RPS6 MAPKAPK2
RICTOR GOLT1B N4BP2L2 ABCA1 SHB CUL3 CDC73 RPL3 CENPF EYA1 UBR5 SOX4 HIF1A PNN DDX24 EIF3A ZNF146 TRIO TBC1D22A FNBP1 ACIN1 TMED9 TMSB10 CAB39 ARHGAP35
SOS1 YWHAE RBM25 SFPQ HSPA8 ZNF160 SDE2 ZNRF1 DOCK5 HMGB3 PPIG SQSTM1 RNF115 RPS29 GRB10 HADHA GCC2 PPFIBP1 S100A9 ASAP1 FLNB RPS21 MSN RPL37A GIGYF2

Decreased expression (100):
PTGS2, HSP90B1, CXCL8, FN1, HSPA5, GAPDH, HMGA2, NRG1, VIM, FTH1, CANX, RBPJ, PHLDA1, INTS6, ERO1A, PABPC1, RPS24, YWHAZ, HILPDA, SPDYA, ARF1, CD55, ARID4B, PDIA3, SEPTIN7,
HSPD1, IL6ST, PCBP2, IER3, HMGA1, EFNA5, AHR, RPLP1, WDR45B, LRRC23, TSC22D2, RPLP0, MKLN1, IGFBP3, SLC25A37, PALLD, HSP90AA1, CALM1, HSP90AB1, ACTG1, CADM1, TMEM165, SLC2A3, RPS25, RAP1B,
SDCBP, GNAS, DSTN, VDAC1, TFG, PDLIM5, LOC112694756, BICD1, RHOA, ZSWIM6, RPS16, NIPBL, IL6, UBE2D3, GNB1, BSG, PARD3, POTEF, TPM4, NUP58, HP1BP3, RPL35A, MBNL1, ODR4, FLNA,
ERRFI1, SOD2, BZW2, PLEKHB2, RPL12, GPRC5A, CNOT2, MTSS1, AEBP2, GLIS3, RYBP, PTK2, NUCKS1, ATP11B, RAB7A, SLC25A36, USP34, NUFIP2, TBL1XR1, TMEM131, IRF2BP2, ALCAM, TMEM123, PTP4A2, RAB3GAP1
